Set: Genes Changed In Astrocytes Of zQ175DN Vs WT PMID32681824
Species: Mus musculus
Database: Enrichr library HDSigDB Mouse 2021
Study: PMID:32681824
Set type: gene signatures collected for Huntington's disease research
Resource: https://www.hdinhd.org/

Genes (97):
- Hes5 (hes family bHLH transcription factor 5)
- Frmd4a (FERM domain containing 4A)
- Ctnna2 (catenin alpha 2)
- Kcnd2 (potassium voltage-gated channel, Shal-related family, member 2)
- Lrrc7 (leucine rich repeat containing 7)
- Kcnq5 (potassium voltage-gated channel, subfamily Q, member 5)
- Cntnap2 (contactin associated protein-like 2)
- Kcnip4 (Kv channel interacting protein 4)
- Prdm16 (PR domain containing 16)
- Pde4b (phosphodiesterase 4B, cAMP specific)
- Lrp1b (low density lipoprotein-related protein 1B)
- Dclk1 (doublecortin-like kinase 1)
- Gabrb1 (gamma-aminobutyric acid type A receptor subunit beta 1)
- Plp1 (proteolipid protein (myelin) 1)
- Grin2c (glutamate receptor, ionotropic, NMDA2C (epsilon 3))
- Nkain2 (Na+/K+ transporting ATPase interacting 2)
- Galntl6 (UDP-N-acetyl-alpha-D-galactosamine:polypeptide N-acetylgalactosaminyltransferase-like 6)
- Lrrtm4 (leucine rich repeat transmembrane neuronal 4)
- Arglu1 (arginine and glutamate rich 1)
- Grm7 (glutamate receptor, metabotropic 7)
- Macrod2 (mono-ADP ribosylhydrolase 2)
- Son (Son DNA binding protein)
- Erc2 (ELKS/RAB6-interacting/CAST family member 2)
- Tcf4 (transcription factor 4)
- Csmd3 (CUB and Sushi multiple domains 3)
- Farp1 (FERM, ARH/RhoGEF and pleckstrin domain protein 1)
- Dcc (DCC netrin 1 receptor)
- Dlg2 (discs large MAGUK scaffold protein 2)
- Trps1 (transcriptional repressor GATA binding 1)
- Lsamp (limbic system-associated membrane protein)
- Lingo2 (leucine rich repeat and Ig domain containing 2)
- Negr1 (neuronal growth regulator 1)
- Grm5 (glutamate receptor, metabotropic 5)
- Tenm2 (teneurin transmembrane protein 2)
- Kcnn2 (potassium intermediate/small conductance calcium-activated channel, subfamily N, member 2)
- Tspan7 (tetraspanin 7)
- Cst3 (cystatin C)
- Fgf14 (fibroblast growth factor 14)
- Ptprd (protein tyrosine phosphatase receptor type D)
- Nxn (nucleoredoxin)
- Nrg1 (neuregulin 1)
- Ttyh1 (tweety family member 1)
- Nrxn3 (neurexin III)
- Akap6 (A kinase anchor protein 6)
- Bcan (brevican)
- Epha6 (Eph receptor A6)
- Gria1 (glutamate receptor, ionotropic, AMPA1 (alpha 1))
- Ptn (pleiotrophin)
- Rtn1 (reticulon 1)
- Enah (ENAH actin regulator)
- Vcl (vinculin)
- Phka1 (phosphorylase kinase alpha 1)
- Cspg5 (chondroitin sulfate proteoglycan 5)
- Glul (glutamate-ammonia ligase)
- Ntsr2 (neurotensin receptor 2)
- Atp1a2 (ATPase, Na+/K+ transporting, alpha 2 polypeptide)
- Hs6st3 (heparan sulfate 6-O-sulfotransferase 3)
- Crym (crystallin, mu)
- Kcnq3 (potassium voltage-gated channel, subfamily Q, member 3)
- Dlgap1 (DLG associated protein 1)
- Adgrb3 (adhesion G protein-coupled receptor B3)
- Dgki (diacylglycerol kinase, iota)
- Slc1a2 (solute carrier family 1 (glial high affinity glutamate transporter), member 2)
- Msi2 (musashi RNA-binding protein 2)
- Kctd16 (potassium channel tetramerisation domain containing 16)
- Cpe (carboxypeptidase E)
- Kirrel3 (kirre like nephrin family adhesion molecule 3)
- Syt1 (synaptotagmin I)
- Ckb (creatine kinase, brain)
- Lrfn5 (leucine rich repeat and fibronectin type III domain containing 5)
- Robo2 (roundabout guidance receptor 2)
- Hnrnpa2b1 (heterogeneous nuclear ribonucleoprotein A2/B1)
- Opcml (opioid binding protein/cell adhesion molecule-like)
- Prex2 (phosphatidylinositol-3,4,5-trisphosphate-dependent Rac exchange factor 2)
- Ntrk2 (neurotrophic tyrosine kinase, receptor, type 2)
- Clu (clusterin)
- Ddah1 (dimethylarginine dimethylaminohydrolase 1)
- Celf2 (CUGBP, Elav-like family member 2)
- Il1rapl1 (interleukin 1 receptor accessory protein-like 1)
- Ttr (transthyretin)
- Sik3 (SIK family kinase 3)
- Rgs6 (regulator of G-protein signaling 6)
- Pnisr (PNN interacting serine/arginine-rich)
- Penk (preproenkephalin)
- Nlgn1 (neuroligin 1)
- Mgat4c (MGAT4 family, member C)
- Sgcz (sarcoglycan zeta)
- Nrg3 (neuregulin 3)
- Ank3 (ankyrin 3, epithelial)
- Apoe (apolipoprotein E)
- Cdh18 (cadherin 18)
- Rbfox1 (RNA binding protein, fox-1 homolog (C. elegans) 1)
- Csmd1 (CUB and Sushi multiple domains 1)
- Phactr1 (phosphatase and actin regulator 1)
- Robo1 (roundabout guidance receptor 1)
- Lrrc4c (leucine rich repeat containing 4C)
- Ndrg2 (N-myc downstream regulated gene 2)
